Gene set: CRCGN015_MCF10A.WT.HP_24H:O16
Species: Homo sapiens
Database: Harmonizome dataset Carcinogenome Chemical Perturbation Carcinogenicity Signatures
Description: 5-nitroacenaphthene 98.4 um perturbation at 24 h in MCF10A.WT.HP (Carcinogenome)
Set type: small molecule perturbation
Association: gene-small molecule perturbation associations by differential expression of gene following small molecule perturbation
Measurement: gene expression by L1000 assay

Increased expression (31):
ABHD6 ST3GAL5 WIF1 ABCC5 HBA1 OXSR1 VAV3 SLC37A4 FGFR4 GRB10 KDM5A VPS33A DCUN1D4 ATP2C2 PYCR1 DDC TIMM17B ARSL PHGDH OAS3 GRHPR IFI27 B4GALT4 ASNS LOC124904942
PBLD ZNF835 DENND2D CEACAM5 POLD4 OSBPL11

Decreased expression (32):
- MSMO1 (methylsterol monooxygenase 1)
- ALDOC (aldolase, fructose-bisphosphate C)
- RNF167 (ring finger protein 167)
- KIF14 (kinesin family member 14)
- DHRS7 (dehydrogenase/reductase 7)
- NUP85 (nucleoporin 85)
- YME1L1 (YME1 like 1 ATPase)
- HMG20B (high mobility group 20B)
- ACOT9 (acyl-CoA thioesterase 9)
- CYCS (cytochrome c, somatic)
- SH3D19 (SH3 domain containing 19)
- UBE2C (ubiquitin conjugating enzyme E2 C)
- TIMP1 (TIMP metallopeptidase inhibitor 1)
- TIPARP (TCDD inducible poly(ADP-ribose) polymerase)
- HOXA5 (homeobox A5)
- PSRC1 (proline and serine rich coiled-coil 1)
- CBR3 (carbonyl reductase 3)
- GSDME (gasdermin E)
- ISOC1 (isochorismatase domain containing 1)
- NCAPD2 (non-SMC condensin I complex subunit D2)
- CD81 (CD81 molecule)
- MSN (moesin)
- ELOVL6 (ELOVL fatty acid elongase 6)
- BASP1 (brain abundant membrane attached signal protein 1)
- NSDHL (NAD(P) dependent 3-beta-hydroxysteroid dehydrogenase NSDHL)
- HMGCS1 (3-hydroxy-3-methylglutaryl-CoA synthase 1)
- PLP2 (proteolipid protein 2)
- RALGDS (ral guanine nucleotide dissociation stimulator)
- HMGCR (3-hydroxy-3-methylglutaryl-CoA reductase)
- ZNF12 (zinc finger protein 12)
- TUBA3E (tubulin alpha 3e)
- HMGN4 (high mobility group nucleosomal binding domain 4)
